AC-78-GT35_10uM
Homo sapiens, Harmonizome dataset NIBR DRUG-seq U2OS MoA Box Gene Expression Profiles

Dose=10uM, (2R)-2-amino-2-methyl-4-(6-propoxynaphthalen-2-yl)butan-1-ol targeting S1PR1 (Novartis, 146680902)

Link: https://pubchem.ncbi.nlm.nih.gov/compound/146680902
Set type: drug perturbation
Association: gene-drug perturbation associations by differential expression of gene following drug perturbation
Measurement: gene expression by RNA-seq

Increased expression (11):
RPL37, RPS28, SCD, RPL18A, RPS16, PMEPA1, ZP4, UXT, MVD, FDFT1, APRT

Decreased expression (3):
JPT1, ANAPC1, SRP54
